Organism: Homo sapiens
Source: Harmonizome dataset Carcinogenome Chemical Perturbation Carcinogenicity Signatures
Set type: small molecule perturbation
Association: gene-small molecule perturbation associations by differential expression of gene following small molecule perturbation
Measurement: gene expression by L1000 assay

Increased expression (58):
RRS1 SNAP25 STK10 WIF1 PTGS2 IDE AGR2 ZFAND5 VAV3 GRB10 PTGES3 CRELD2 HNRNPM SRC FBXO11 DNAJC5 HSD17B11 TMEM50B NAP1L2 NSG2 SCG3 HNRNPA2B1 TFCP2 PCBP1 SYT1
USP21 ATP1A3 IRX5 TRAM1 NR2C2 GDAP1 CNBP CRH UNC13B PRKRIP1 CLDN1 CABYR CST3 PLPBP FXN CNRIP1 PIGT ZNF207 WBP11 LYN CADM1 BUD23 PSMC4 XRCC6 ATP12A
RBKS PLPP1 DHRS7B HSPA5 INA TIMM22 TRAF1 ANKEF1

Decreased expression (51):
- TIMM9 (translocase of inner mitochondrial membrane 9)
- UFM1 (ubiquitin fold modifier 1)
- S100A8 (S100 calcium binding protein A8)
- ITGAE (integrin subunit alpha E)
- P2RX5 (purinergic receptor P2X 5)
- CCNB2 (cyclin B2)
- HMG20B (high mobility group 20B)
- KRT14 (keratin 14)
- MSMO1 (methylsterol monooxygenase 1)
- ATP6V1D (ATPase H+ transporting V1 subunit D)
- WASHC4 (WASH complex subunit 4)
- HS2ST1 (heparan sulfate 2-O-sulfotransferase 1)
- UBE3C (ubiquitin protein ligase E3C)
- UQCR10 (ubiquinol-cytochrome c reductase, complex III subunit X)
- SLC5A6 (solute carrier family 5 member 6)
- TOGARAM1 (TOG array regulator of axonemal microtubules 1)
- ARAP2 (ArfGAP with RhoGAP domain, ankyrin repeat and PH domain 2)
- DAAM1 (dishevelled associated activator of morphogenesis 1)
- IGFBP7 (insulin like growth factor binding protein 7)
- NDUFB5 (NADH:ubiquinone oxidoreductase subunit B5)
- MREG (melanoregulin)
- SUCLA2 (succinate-CoA ligase ADP-forming subunit beta)
- ZFYVE26 (zinc finger FYVE-type containing 26)
- TRPS1 (transcriptional repressor GATA binding 1)
- NCBP3 (nuclear cap binding subunit 3)
- EIF2B2 (eukaryotic translation initiation factor 2B subunit beta)
- SH3TC1 (SH3 domain and tetratricopeptide repeats 1)
- SETD3 (SET domain containing 3, actin N3(tau)-histidine methyltransferase)
- SPIN2B (spindlin family member 2B)
- AMOTL2 (angiomotin like 2)
- VIPAS39 (VPS33B interacting protein, apical-basolateral polarity regulator, spe-39 homolog)
- OXTR (oxytocin receptor)
- SLC38A6 (solute carrier family 38 member 6)
- BCL10 (BCL10 immune signaling adaptor)
- UQCR11 (ubiquinol-cytochrome c reductase, complex III subunit XI)
- CR2 (complement C3d receptor 2)
- TLCD3A (TLC domain containing 3A)
- SLC35B1 (solute carrier family 35 member B1)
- DOCK6 (dedicator of cytokinesis 6)
- TOPBP1 (DNA topoisomerase II binding protein 1)
- LY86 (lymphocyte antigen 86)
- DENND4C (DENN domain containing 4C)
- CNIH1 (cornichon family member 1)
- BATF (basic leucine zipper ATF-like transcription factor)
- ZNF528 (zinc finger protein 528)
- LCMT1 (leucine carboxyl methyltransferase 1)
- FIG4 (FIG4 phosphoinositide 5-phosphatase)
- ZNF671 (zinc finger protein 671)
- VTI1B (vesicle transport through interaction with t-SNAREs 1B)
- SMARCD3 (SWI/SNF related BAF chromatin remodeling complex subunit D3)
- RRAGD (Ras related GTP binding D)

Gene list: CRCGN017_MCF10A.WT.HP_24H:H15
benzoin 11.16 um perturbation at 24 h in MCF10A.WT.HP (Carcinogenome)
